Prestwick-1100-3798
Homo sapiens, Harmonizome dataset CMAP Signatures of Differentially Expressed Genes for Small Molecules

Set type: small molecule perturbation
Association: gene-small molecule associations by differential expression of gene following small molecule perturbation
Measurement: gene expression by microarray

Increased expression (97):
- PTMS (parathymosin)
- LGALS9 (galectin 9)
- CNTFR (ciliary neurotrophic factor receptor)
- LAMB4 (laminin subunit beta 4)
- TBC1D30 (TBC1 domain family member 30)
- LCOR (ligand dependent nuclear receptor corepressor)
- ATF7 (activating transcription factor 7)
- C5AR2 (complement C5a receptor 2)
- NUP88 (nucleoporin 88)
- NAAA (N-acylethanolamine acid amidase)
- CCDC134 (coiled-coil domain containing 134)
- CACNG4 (calcium voltage-gated channel auxiliary subunit gamma 4)
- KCNMB1 (potassium calcium-activated channel subfamily M regulatory beta subunit 1)
- HUWE1 (HECT, UBA and WWE domain containing E3 ubiquitin protein ligase 1)
- KLF12 (KLF transcription factor 12)
- LRRN3 (leucine rich repeat neuronal 3)
- RIN3 (Ras and Rab interactor 3)
- BTF3P11 (basic transcription factor 3 pseudogene 11)
- MINAR1 (membrane integral NOTCH2 associated receptor 1)
- DTNB (dystrobrevin beta)
- HSD17B1 (hydroxysteroid 17-beta dehydrogenase 1)
- COL4A6 (collagen type IV alpha 6 chain)
- RAPGEF5 (Rap guanine nucleotide exchange factor 5)
- BCAM (basal cell adhesion molecule (Lutheran blood group))
- BMP2 (bone morphogenetic protein 2)
- TAAR5 (trace amine associated receptor 5)
- TAP2 (transporter 2, ATP binding cassette subfamily B member)
- AMBP (alpha-1-microglobulin/bikunin precursor)
- CD52 (CD52 molecule)
- ARHGAP33 (Rho GTPase activating protein 33)
- PTGDR2 (prostaglandin D2 receptor 2)
- FLJ11292
- NRDE2 (NRDE-2, necessary for RNA interference, domain containing)
- RNASEL (ribonuclease L)
- DIO2 (iodothyronine deiodinase 2)
- AAMDC (adipogenesis associated Mth938 domain containing)
- LILRA2 (leukocyte immunoglobulin like receptor A2)
- EFR3B (EFR3 homolog B)
- POM121L2 (POM121 transmembrane nucleoporin like 2)
- TBX2 (T-box transcription factor 2)
- OBSL1 (obscurin like cytoskeletal adaptor 1)
- MMP17 (matrix metallopeptidase 17)
- PRKG2 (protein kinase cGMP-dependent 2)
- PASK (PAS domain containing serine/threonine kinase)
- DTX3 (deltex E3 ubiquitin ligase 3)
- IFITM1 (interferon induced transmembrane protein 1)
- RUNX1 (RUNX family transcription factor 1)
- VPS45 (vacuolar protein sorting 45 homolog)
- KLK8 (kallikrein related peptidase 8)
- EXO5 (exonuclease 5)
- COL3A1 (collagen type III alpha 1 chain)
- YES1 (YES proto-oncogene 1, Src family tyrosine kinase)
- PTGDS (prostaglandin D2 synthase)
- SYNDIG1 (synapse differentiation inducing 1)
- ADRA1A (adrenoceptor alpha 1A)
- COLEC10 (collectin subfamily member 10)
- TPP1 (tripeptidyl peptidase 1)
- HNF4A (hepatocyte nuclear factor 4 alpha)
- TGFB1 (transforming growth factor beta 1)
- MC1R (melanocortin 1 receptor)
- DMPK (DM1 protein kinase)
- POU2F2 (POU class 2 homeobox 2)
- GUCY1A2 (guanylate cyclase 1 soluble subunit alpha 2)
- SEC14L4 (SEC14 like lipid binding 4)
- RS1 (retinoschisin 1)
- ARHGEF17 (Rho guanine nucleotide exchange factor 17)
- MYRIP (myosin VIIA and Rab interacting protein)
- SEMA3G (semaphorin 3G)
- UNC13A (unc-13 homolog A)
- YIF1B (Yip1 interacting factor homolog B, membrane trafficking protein)
- MOBP (myelin associated oligodendrocyte basic protein)
- IL5RA (interleukin 5 receptor subunit alpha)
- GDF9 (growth differentiation factor 9)
- COL11A1 (collagen type XI alpha 1 chain)
- SEMA6D (semaphorin 6D)
- FZD10 (frizzled class receptor 10)
- CCDC121 (coiled-coil domain containing 121)
- TIMM8A (translocase of inner mitochondrial membrane 8A)
- NTRK2 (neurotrophic receptor tyrosine kinase 2)
- SEMA4F (ssemaphorin 4F)
- FOLH1 (folate hydrolase 1)
- ICAM1 (intercellular adhesion molecule 1)
- RPL10 (ribosomal protein L10)
- CBLIF (cobalamin binding intrinsic factor)
- MAN1A2 (mannosidase alpha class 1A member 2)
- NOD2 (nucleotide binding oligomerization domain containing 2)
- ALB (albumin)
- SCUBE2 (signal peptide, CUB domain and EGF like domain containing 2)
- GAS1 (growth arrest specific 1)
- SLCO2B1 (solute carrier organic anion transporter family member 2B1)
- SLC7A8 (solute carrier family 7 member 8)
- EXPH5 (exophilin 5)
- GPD1 (glycerol-3-phosphate dehydrogenase 1)
- MUC3B (mucin 3B, cell surface associated)
- PRUNE2 (prune homolog 2 with BCH domain)
- SSTR5 (somatostatin receptor 5)
- PLVAP (plasmalemma vesicle associated protein)

Decreased expression (96):
TRMT44, MEFV, TET3, CCNK, ADAMTS20, H2AC15, ZNF639, P3H1, IL11RA, ZNF76, RFPL3, C3, EDIL3, SLC12A9, RNF122, ARPIN, NEK11, PIP, NPFFR1, BMP15, STRN, CEMIP, CHRM3, RHPN1-AS1, SLC2A8,
PENK, CEP295, PARD6A, CAMKMT, TINAGL1, APOBEC2, PLEKHB1, FBXW7, SLC16A6, TCEAL2, SLC25A21, H2BC14, ANXA2P1, TBC1D8B, SLAMF7, RBMS3, LRRK1, AOC2, XDH, NCALD, CCNJL, ATP1A3, DRC9, KYAT1, CWF19L1,
ETV6, B3GNT2, MYO19, ZNF41, SEMA7A, ANP32A-IT1, MARK1, MTA2, EGFL7, PTBP3, INO80D, COPZ2, ZNF219, FRS3, DPF3, ELAC1, ZC2HC1C, GNA13, CLDN8, PARP3, ALPK3, MYL5, GNG3, ANKH, SP1,
GALNT14, ERN2, IPO8, GRB7, TENM4, MAGEA12, KPNA5, DGKE, ZNF675, SCAMP5, NTNG1, CES3, ART1, IREB2, FMOD, ZNF749, TSNAXIP1, LYRM9, FAAP100, AKAP5, MANBA
